# CHRM3 knockdown 96h HEPG2

Organism: Homo sapiens
Source: Enrichr library L1000 Kinase and GPCR Perturbations
Set type: genes differentially expressed after knockdown, knockout, mutation or overexpression of the named gene
Resource: https://clue.io/

Up-regulated or higher (300):
AANAT, ADGRE3, ADGRV1, ADRA1A, AKAP5, ALG13, ANP32CP, AP3B1, APOOL, ARNT, ARSD, ASMTL-AS1, ATF2, ATXN2L, BAZ2A, BMP10, BMP3, BMP7, BRCA1, BRWD1, BTG4, BTN2A3P, C8orf44, CARF, CCDC30,
CCHCR1, CCT8L2, CDC14A, CEP250, CHRNA1, CIZ1, CLDN9, CNGB1, CNTLN, COL4A3, CPLANE1, CPSF7, CRHR1, CROCCP3, CSNK1G1, CYP2A7P1, CYP7B1, DEDD, DHRS12, DHX34, DIAPH3, DIS3, DLGAP2, DMC1, DOC2B,
DOK3, DSTYK, EEF1G, EFNA2, EIF2AK2, ELAC1, EN1, EPB41L5, EPB42, EPHB2, ERCC4, EXO5, EXOC5, EXOC6B, EXOG, EYA3, FAAP24, FBXO38, FBXW10B, FCGR1A, FOXD2, FRAS1, GAB1, GABRR1, GADD45A,
GAGE1, GAS8-AS1, GCNT4, GDNF, GLE1, GLP2R, GML, GNAT1, GNL3LP1, GPR3, GPR37L1, GPR39, GPR75, GRIP1, GUCA1A, GUCY2F, H2AC16, H2BC11, H4C1, H4C5, H6PD, HCN2, HCN4, HES2, HMHB1,
HOXA4, HOXB8, HTR1D, HTR7, IBA57, IFNA10, IFNW1, IGF2-AS, IGLV6-57, IL13, IL5, IL5RA, IL9, INE1, IPO8, IRGC, KCNAB2, KCNC4, KCNJ14, KCNQ2, KCNQ4, KIF26B, KIR3DL1, KLF17P1, LARP7,
LCOR, LIM2, LIMK1, LINC01963, LINC02249, LINC03124, LMTK2, LOC100131510, LOC100131532, LOC100294145, LOC100507424, MAGEB3, MAML3, MANBA, MAP3K2, MAPK4, MCM4, MDC1, MED20, MEF2D, MGAT3, MIR600HG, MLH3, MR1, MRTFA,
MSI1, MTHFD1, MTHFSD, MTNAP1, MTNR1A, MTNR1B, MTOR, MTRF1, N4BP2L2-IT2, N4BP3, NCBP1, NCDN, NCOR2, NDOR1, NDUFAF5, NEK1, NEUROD4, NF1, NF2, NFX1, NHLH1, NPY4R, NR3C1, NRDE2, NUP88,
OBSCN, OMG, OR2B6, OR2F1, OR2J2, OR7E24, ORC3, OSBP, OSBPL7, OTOF, PAX3, PAX4, PCDHA2, PCDHGA11, PCDHGB6, PDE4A, PDE6H, PDE7B, PDGFB, PHF20L1, PIK3R4, PKNOX1, PLA2R1, PLK4, PML,
POM121L2, POTEKP, POU3F2, POU3F3, PPARA, PRAMEF10, PRAMEF12, PRDM8, PREX2, PRIM2, PRKCG, PRX, PSG11, PYHIN1, QSER1, QTGAL, RAB40AL, RAD51B, RANBP10, RASAL2, RASGRP2, RAX, RBM4B, RBMS2, RBP3,
RECQL5, RELA, RFX3, RIN3, RNF17, RNF40, RNGTT, RPAP2, RPL19, RPL30, RPS14, RPS15, RPS17, RPS24, SCRN3, SETDB1, SIGLEC8, SLC12A3, SLC12A4, SLC19A4P, SLC1A7, SLC34A1, SLC5A12, SLC6A7, SLC9A7,
SMARCA5, SMCHD1, SMG7, SPATA6L, SPOUT1, SRCAP, SRR, ST20, STRN4, SUPT20H, SYN3, SZT2, TAF1, TAF12, TAOK2, TAPBP, TBXA2R, TCP10L, TERF2, TFDP1, TMEM208, TMLHE, TONSL, TP53I11, TRMT5,
TRPC2, TRPM2, TSPO2, TUBB7P, USP1, USP49, VAC14, VCPIP1, WNT6, XPC, XRCC3, ZBTB33, ZFPL1, ZMYM6, ZNF132, ZNF154, ZNF287, ZNF460, ZNF550, ZNF586, ZNF667, ZNF75D, ZNF79, ZSCAN32, ZXDB

Down-regulated or lower (300):
KRTAP1-3, PRELID3A, MBL1P, TRMO, RPS3A, ZNF639, CCDC9, FRMD8, ADAMTS8, MRPS10, MEG3, CFAP74, GJA4, ZNF324, NECTIN1, BNIP1, PRKAA2, CAMKK2, MTCL2, ALMS1, RBFA, EIF2B5, PEX5, RNF2, ULK4,
SENP5, ZNF324B, BMP6, SPON2, TBC1D19, SEC14L3, ARMCX4, IDI2-AS1, C2CD2L, PCYT1A, KDM4D, NKX3-1, KRT85, RWDD2A, FGF8, LOC729164, IDH1, PHF1, SHH, PEG10, GABRQ, CLCN5, KRT84, MAP3K12, FLJ20712,
PHAF1, FKBP4, RPS29, MATN1, RGS11, LMBR1L, SCAP, SHPK, TBL1Y, PIK3CB, CST8, ZNF518A, ERN2, SGCD, SLC25A16, HACL2, ETV3, DNM1, DGCR8, CDC42EP2, ZNF613, KRT38, CPED1, PPP6R1, FEV,
ENTPD6, NAAA, CLOCK, HUS1, MADD, KRTAP5-8, MYO10, KRT33B, ARHGEF16, TARBP2, LGI2, ZIC4, ITPKA, HTR6, ACVR1B, JMJD6, GPATCH3, RXRB, RUNX2, VPS11, NR4A1, TMEM109, MFN1, RPLP1, THOC5,
QRICH1, MAGEA8, FTL, SPACA1, SCN9A, AMELY, ANXA2, CCDC40, STOML1, OSM, NDUFA9, GZMM, ATG13, ZBTB7A, ZBTB48, LGALS1, LTBP4, ZNF446, UBOX5, MVK, NUDT7, MTA1, TIMP1, TNFSF18, CROCC,
RABIF, SCGB1D2, NPY2R, GGA1, ZNF335, KCNJ13, RRH, SLC49A3, CACFD1, TEC, POMC, FBXL8, SLC25A6, DMWD, MYH15, USP39, CRYGC, CTDP1, UIMC1, GP6, CACNG5, SPDEF, RNF8, RUFY3, TFDP3,
CNGB3, CAPN10, SPTLC3, MYO7B, RPL35A, ATP6V0A2, SPHK2, ACTR5, TTLL5, DCAF1, HOXD13, BMP4, KTN1, POFUT2, HNRNPD, BTK, HS3ST3B1, GFRA2, IRS4, ADAM22, SLC30A5, SNTB2, BMP8B, DGCR11, SOCS3,
SLIT3, MZF1, TMEM53, AFF1, NHERF4, LRCH4, ZNF202, HIGD1B, GJD2, SBNO1, SFI1, MC3R, INTS15, RUBCN, POLG, SLC68A1, EVI5, IGF2R, FKBPL, NPTX2, CT55, RCHY1, KAZALD1, XIAP, ACAP2,
ZSWIM1, EDA, KRT23, KLK15, ARHGEF15, SPPL2B, PTCH2, ALPI, ALOXE3, PAK6, UBE2D4, PLA2G2F, TMEM151B, NPR2, GRSF1, PCMT1, JRK, MTMR10, MRPL46, LYZL6, GATA2, SCNN1D, HSPBAP1, CCDC85B, SLC38A1,
KLHL1, NPFF, PPP1R2C, PRDM9, TBCC, CCT5, VIPAS39, NUDT18, UMPS, UBE3A, HSD3B1, FPR2, SCIN, EXD3, NOS2, HEPH, A2M, GAN, ABCD4, HTR1E, TLL2, BCO1, CAMK2N1, PLA2G3, KCNAB3,
ACSM1, CDK5R1, SDC1, HR44, GNA12, SLC25A3, TMED1, TAGLN, TCN2, LPAL2, ZNF8, FBXO40, HCRTR1, HYAL4, CYP2F1, INPP5K, POLR3B, KMT2D, RPL9, TRBV10-2, WSCD2, COX11, DDR1-DT, AZGP1P1, SNAP91,
NAGLU, ACTR6, RPS27, TRGV5, SLC61A1, CTNS, TOE1, SLC25A4, MTMR8, PAFAH1B2, LGALS13, RABEP2, TRIM48, RPL12, STEAP1B, SCUBE3, MEGF6, KDM3A, ZNF668, LOC647070, TMEM238L, KRT37, NPHP1, FAM90A1, APEX1
